Compound: amprolium
Species: Homo sapiens
Database: DSigDB
Evidence: expression signature from Connectivity Map microarrays

Down in PC3 cells (16):
- APP (amyloid beta precursor protein)
- ARHGDIA (Rho GDP dissociation inhibitor alpha)
- AZGP1 (alpha-2-glycoprotein 1, zinc-binding)
- BCL2L1 (BCL2 like 1)
- CALR (calreticulin)
- DNAJB12 (DnaJ heat shock protein family (Hsp40) member B12)
- FLT3LG (fms related receptor tyrosine kinase 3 ligand)
- HMGA1 (high mobility group AT-hook 1)
- IGFBP4 (insulin like growth factor binding protein 4)
- KCND3 (potassium voltage-gated channel subfamily D member 3)
- MAP1A (microtubule associated protein 1A)
- MAZ (MYC associated zinc finger protein)
- PRB1 (proline rich protein BstNI subfamily 1)
- PXN (paxillin)
- SORBS3 (sorbin and SH3 domain containing 3)
- YWHAE (tyrosine 3-monooxygenase/tryptophan 5-monooxygenase activation protein epsilon)

Up in PC3 cells (26):
- ATP6V0E1 (ATPase H+ transporting V0 subunit e1)
- EEF1D (eukaryotic translation elongation factor 1 delta)
- EEF1E1 (eukaryotic translation elongation factor 1 epsilon 1)
- EIF5B (eukaryotic translation initiation factor 5B)
- ENO1 (enolase 1)
- ERAP1 (endoplasmic reticulum aminopeptidase 1)
- GRSF1 (G-rich RNA sequence binding factor 1)
- HDGFL3 (HDGF like 3)
- IK (IK cytokine)
- MCM9 (minichromosome maintenance 9 homologous recombination repair factor)
- NUCKS1 (nuclear casein kinase and cyclin dependent kinase substrate 1)
- PBX2 (PBX homeobox 2)
- PGK1 (phosphoglycerate kinase 1)
- RAB2A (RAB2A, member RAS oncogene family)
- RHEB (Ras homolog, mTORC1 binding)
- RPAIN (RPA interacting protein)
- RPLP2 (ribosomal protein lateral stalk subunit P2)
- SAP30 (Sin3A associated protein 30)
- TAF15 (TATA-box binding protein associated factor 15)
- TCF3 (transcription factor 3)
- TFG (trafficking from ER to golgi regulator)
- TMCO6 (transmembrane and coiled-coil domains 6)
- TWF1 (twinfilin actin binding protein 1)
- UTP18 (UTP18 small subunit processome component)
- VDAC3 (voltage dependent anion channel 3)
- YY1 (YY1 transcription factor)
